Uncovering Predictive Nash-Related Nash GSE109345 1
Mus musculus, Enrichr library RNAseq Automatic GEO Signatures Mouse

Study: GSE109345
Set type: genes differentially expressed between conditions of a GEO RNA-seq study

Up-regulated or higher (250):
2010003K11Rik, 9130401M01Rik, Abcc12, Abcd2, Abhd2, Actn1, Adgrv1, Adora1, Aga, AI607873, Aida, AIM1, Alcam, Ankrd27, Anxa2, Anxa4, Anxa5, Apoa4, App, Appl2, Arl8a, Armcx3, Arpp19, Atf3, Atp6ap2,
Atp6v1c1, Atp6v1e1, Axl, Bgn, Bid, Bok, Btc, Capns1, Caprin2, Card10, Cblb, Cc2d2a, Ccl2, Ccl6, Cd300lb, Cd68, Cdh18, Chmp2b, Clcn5, Clec1b, Clec4e, Clec7a, Clec9a, Cln3, Cln6,
Cmpk2, Cmtm3, Cntnap1, Col16a1, Col3a1, Comtd1, Coro2a, Cotl1, Cpeb1, Ctsa, Ctsz, Cul9, Cxcl10, Cybb, Cyp2b9, Defb1, Dnajc10, Dusp6, Efhd2, Egr2, Eif2ak3, Enc1, Enpp2, Ermp1, Evl,
F2r, Fabp7, Fam114a1, Fgf21, Flot1, Flvcr2, Frk, Fuca2, Gbe1, Gbp3, Rgs16, Gdf15, Gdf6, Gm5431, Gpat3, Gpr12, Gpr35, Haus8, Hexa, Hexb, Hs1bp3, Icam1, Ifi203, Ifi204, Ifi27l2b,
Ifi30, Ifi44, Ifit3, Ifit3b, Ifngr2, Ikbke, Il18bp, Il1rn, Inhbb, Itm2c, Ivns1abp, Kctd12, Mpp1, Klf6, Krcc1, Lcn2, Lgals3, Lgals3bp, Lgmn, Lrrc39, Maged2, Man2b1, Mapk3, Metrnl, Mgat4b,
Mlkl, Mmp12, Morc4, Mpdu1, Mpeg1, Mrgprb11-ps, Mroh1, Ms4a6c, Ms4a6d, Psap, Mustn1, Mvp, Mx1, Myadm, Mylip, Myo9b, Nceh1, Ear2, Nudt4, P2rx4, Pamr1, Parp14, Pbx1, Pdzrn3, Pgm1,
Pgm3, Pigp, Pip4k2c, Pip4p2, Pitpna, Pitrm1, Plekha1, Plekhg5, Plin3, Plin4, Plscr1, Ppfibp1, Ppp2r2d, Ppt1, Prkca, Prob1, Procr, Ralgps2, Rbms1, Rhbdf2, Rhob, Rigi, Rassf4, Ripk2, Rnf213,
RP24-560O24.2, Rragc, Rsad2, Rtn4, S1pr2, Samd4, Samd9l, Samhd1, Sars1, Sat1, Cd36, Serpinb8, Serpine1, Sesn2, Sgk3, Sgms1, Sh3bgrl, Siae, Sirpa, Slamf8, Slc23a2, Slc35f6, Slc41a3, Spg21, Spred1,
Sptlc2, Srd5a3, Srxn1, Ssh1, St6gal1, Stap1, Stard3nl, Stom, Sult1c2, Syn1, Synj2, Syt12, Tceal8, Tceal9, Tead1, Tgfbi, Tgm2, Thbs1, Themis2, Timp1, Tlr2, Tmem176a, Tmem176b, Tmem184b, Tmem185b,
Tmem86a, Tnfaip3, Tnfrsf19, Tnfrsf1a, Tnfsf12, Tnfsfm13, Tpp1, Treml6, Trim30a, Trim30d, Tubb6, Tyrobp, Uap1l1, Ugp2, Unc5b, Usp18, Vegfc, Vps26a, Vps41, Wdr73, Wfdc2, Wipf3, Wwtr1, Xaf1, Zfp608

Down-regulated or lower (250):
Pnp, Alas2, Spryd7, Mmaa, Mvk, Qdpr, Abca2, Polr3g, Celsr1, Aldoc, Uqcrfs1, Cct7, Map1lc3a, Reck, Mpnd, Oxa1l, Clic3, Casp3, Spint2, Pknox1, Hmgcr, Gsta4, Lancl1, Slco2a1, Foxred1,
Aasdhppt, Gm14403, Ppid, Sall2, Tlcd2, Acvr2b, Cyc1, Mrpl15, Srgap3, Cyp51, Abce1, Pop5, Paip2b, Cyp2c40, Alkbh7, Eif5a, Rpl7l1, Tmem63a, Itpr2, Elp2, Mief1, Epg5, Gm2a, Cadm4, Cyp26a1,
Hsd17b7, Prpf8, Dctpp1, Ndufv3, Ccnt1, Irf6, Cry1, Vars2, Cops3, Rcor1, Neb, Slc25a17, Pold2, Epop, Pyurf, Aco1, Xirp1, Dpy19l3, Med19, Carmil1, Ndufs8, Higd1a, Ivd, Maco1, Dlst,
Tmx4, Kpna1, Kyat1, Clcn6, Pmvk, Pitx3, Tspyl4, Sqle, Mpv17l, Zfp654, Med12l, Hmgcs1, Rdh11, Il11ra1, Mvd, Hbs1l, Emc10, Lss, Vgll4, Edem1, Idi1-ps1, Metap1, Bop1, BC029214, Ybx1,
Eif3d, Tdrkh, Hexim1, Ttc13, Pus7, Tmem266, Pfdn6, Ptcd3, Insig1, Rprd1a, Mblac2, Simc1, Memo1, Ankrd28, Tnrc6b, Hdgf, Mcat, Ankrd33b, Hif1an, Ahctf1, Ptms, Camkk2, Mid1ip1, Tmem254, Ca5b,
Cryl1, Cyb5b, Dgcr6, Ahcyl1, Lrp2, Slc13a2, Crybg3, Nsdhl, Fam25a, Nprl2, Eif4h, Izumo4, Mmab, Cmtm6, Cnbp, Hes6, Dct, Tmem14c, Desi1, Mdh1, Larp1, Porcn, Hacl1, Acadsb, Elovl3,
Atp5po, Hhip, Msmo1, Gapdhrt, Ptcd2, Apex1, Zfp141, Dock8, Lrp2bp, Gsto1, Ciao2b, Leng1, Arl3, Epm2aip1, Pdhx, Hsd3b9, Bud23, Prorp, Abhd6, Mrap, Wapl, Susd4, Lrrc58, Csad, Ecsit,
Dbt, Saraf, Cct5, Coq8a, Ero1a, Gspt1, Txnrd3, Phb1, U2af1, Ces1d, Ctnnbl1, Prxl2b, Tcaim, Abcb10, Dmac1, Lama3, Svip, Rorc, Cyp2b10, Hsd3b5, Fdft1, Oxnad1, Pgk1, Tfdp2, Gmps,
Pank3, Fam222a, Idi1, Stard4, Jph1, Paics, Isy1, Mtch2, Cyp4a12b, Scnn1a, S100a13, Atp2a2, Tm7sf2, Las1l, Slc25a1, Serpine2, Spcs2, Nubp2, Ethe1, Pde3b, Casd1, Mrps27, Gart, Mrps31, Polr2b,
Mcm3ap, Ola1, Gcat, Tmem147, Slc43a1, Hddc3, Tmem70, Maoa, Acat2, Coq5, Itpr1, Echdc1, Srebf2, Acss2, Ube2e1, Ppdpf, Aspa, Dbi, Nsun2, Bcs1l, Acp3, Kdm4b, Dhcr7, Tk1, Tecr
